Set: BRD-K04544693
Species: Homo sapiens
Database: Harmonizome dataset LINCS L1000 CMAP Chemical Perturbation Consensus Signatures
Set type: small molecule perturbation
Association: gene-small molecule associations by differential expression of gene following small molecule perturbation
Measurement: gene expression by L1000 assay

Increased expression (313):
POM121, KCNIP2, CAMKMT, SLC9D1, ELAVL1, LRRC42, UPK1B, ROM1, AGK, CRYZL1, SACK1E, PLXNA3, TFDP2, PDIA5, SLC18A3, PRELID3A, PTCRA, TAF6L, CYP4F12, CRLF1, CFAP298, ALDH3B1, LIPE, RPL9, RAB11FIP1,
EXOC2, ABI2, EVL, AGPAT3, GIPC1, ANKRD26, RPL23A, OSBPL9, NFKBIL1, SCAND2P, RPL31, RAPGEFL1, ATF7IP2, ZBTB7B, TCF3, ADRB3, POF1B, SEPTIN8, TPPP, LMX1B, XYLB, OR7E14P, RPL39L, DHRS11, SLC7A6,
PEAK1, PLCD1, TYRO3, MPI, GUCA1B, NPAS1, DOK4, KCNQ1DN, ABCF2, MRAS, EPN1, TNPO2, MYL7, ARFIP2, SLC17A5, IGF2-AS, PBX2P1, BTN2A3P, TP53I3, RPL27, CIDEC, CYTH3, FAM107A, RPL41, RFX2,
PDE9A, AMDHD2, GSTM2, VILL, MYO5C, TSPYL4, CTSS, ZBTB25, TSPAN1, SYT5, SIT1, GLI1, SEMA3B, PLTP, LPCAT3, CD177, A4GALT, ALDH18A1, RPS13, PCDHA5, LARGE1, SOX4, MC1R, B3GNT3, PRKCG,
ITGB3, UCHL5, PRMT7, NAAA, STX10, LMBRD1, P2RX4, SLC37A1, TINF2, GCNT1, RPS15, CDKN2B, NMB, THEMIS2, PPARG, CDC37, BAG1, HOOK2, BCL2L11, CHPF2, TUBA4B, THTPA, CFL1, GPR135, XRCC1,
IER3IP1, WDR48, TDP1, UNC119, KRT3, HOXB3, IDUA, KDELR3, PRR7, PTGES2, PDLIM1, NADSYN1, IL3RA, RBM17, GDPD2, TOP6BL, ZNF428, AGBL2, PYY2, CYP46A1, MARCHF2, CD1B, SORD, SLC67A1-AS, RSU1,
RPS23, GLP1R, GSDMD, VPS26C, ALOX15, KRCC1, GATD3, COPZ2, CDKN1C, COQ3, UBE2V1, LRRN3, CHRNA3, MYBPC3, GADD45G, RPL24, BTNL3, ACAA1, UEVLD, LRRC23, B9D2, MAPK14, SLC16A5, C10orf95, MAVS,
ZNF576, EPAS1, GPR161, TSPAN31, IHH, UNC45A, CAVIN2, FOXC1, CENPO, NOS3, ELP3, FGF6, MIPEP, FAM124B, BPIFA1, PLCH2, SEC61A2, OGFOD2, SPEF1, SLC35C1, MBD5, UNC93B1, GALNT12, PRKRA, RAB4A,
TSNAXIP1, ASCL1, SLC26A2, PYY, NDUFAF1, IBSP, CES1, SCP2, PIGZ, TASP1, PAFAH1B3, IBA57, MR1, PML, E2F5, ADA, RPS3, RPS6KB2, B3GNT2, CHRNB1, ZNF556, ZFTRAF1, SHANK1, NIPSNAP1, DIDO1,
MCF2L, UBL3, CDC123, RPS14, STX11, SLC4A4, LILRB3, B4GAT1, SAMD14, TFF1, WNT8B, ADCK2, CCL1, SIK2, HDHD3, ME2, RNF141, RPS11, COG4, FARSA, FGF17, ANAPC1, POMC, CTPS2, APOBEC3F,
SGK2, VEGFB, GSN, PIGB, OTOF, SLC44A4, MOSPD3, ANXA11, EYA2, SLC18A2, RRAGD, SRR, CFLAR, APH1B, PSMC3, ZNF493, DLEC1, TUBA8, VAPB, RPS18, UTRN, DLG4, HDAC11, TCEA2, SMAD6,
BATF3, PSD, LRRC61, CT62, OSGIN1, DNAH3, PKLR, PHYHIP, GCNT3, MBL1P, PPT2, CCS, ZBTB39, PSKH1, MAP1LC3C, MNMIP1, RRAS, TCF15, TUBBP5, ITPA, EFEMP2, CSTB, SIX5, PSMA1, MYL10,
MEX3D, BCAR3, HACL2, TMBIM1, LRRC1, CDS2, POFUT1, APOO, CLDN15, PAOX, CYP2W1, VPS13D, SIGLEC5

Decreased expression (272):
MMP27, FGF4, PTPRK, IL13RA2, LINC00588, GRM7, COL6A3, GABRA4, ATG10, SLC2A2, NMU, KLF11, EXT1, ZNF410, HNRNPH1, PRKAR1A, NUP50, IFNA21, SLC34A1, ZBTB24, MMP3, CYP3A7, RAC1, ADH6, TSPAN5,
SLCO1B1, GRM5, FGF12, FAM169A, STK10, FSCN3, TMEM39B, CCDC198, RIC3, AIRIM, ECM1, LECT2, TRIM45, COL1A2, PITPNB, ATP5ME, POLR1B, PPP4R2, TRA2B, MMP1, ACSL4, CSN3, TULP2, SLC6A1, ZNF268,
CDH13, SGCG, TAS2R3, H2BC12, IFNA1, ICE1, G3BP2, PSEN1, CYP4A11, CCDC47, PSG9, BSDC1, RAPGEF4, G3BP1, SLITRK3, RAD21, PTPN13, FAM76A, LRTM1, ZNF280B, AMMECR1, OR2B2, BTBD18, KIRREL1, NEK1,
SEMG1, DENR, TRPV5, SIKE1, PLAC1, SIGLEC1, PRKAB2, AMELX, DNAJB14, C1orf21, CD320, GRIA3, TRIM2, DIO1, STAG2, PMCHL1, BCOR, MYO1F, ASCL3, HNRNPH2, SUPT16H, RIPOR2, STAG3L4, NID1, KCNMA1,
KCNJ10, DCHS1, PRR15L, RASA1, ITIH3, ITGA1, CMKLR2, LATS1, PDZRN4, GRM6, DGCR8, USP12P1, MICAL1, CYP39A1, HS3ST3A1, KLHL29, RANBP17, SPINK2, PCDH11X, CD44, RNF216, BRINP1, FGF14, CACNA2D1, PRPF3,
CNGB3, BTN1A1, EIF3H, GRPR, GRK3, CHRM3, FOXN2, MCM5, CUL5, PHGDH, TRIB3, GGT1, RIMS2, UFM1, SEC14L1P1, NPVF, CHD2, COL4A3, PLS3, ARIH2, JARID2, ARL6IP1, COL3A1, RBM22, TRPS1,
ZKSCAN8, GSK3B, BCAN, P2RX7, PTTG1, DAZL, PEF1, EXO5, GRM8, OTUD4, HS3ST3B1, CAMSAP2, CPEB3, HNRNPA2B1, SLC8A1, KRT84, OR7E24, DLG2, BUB3, RNF187, CAMK1G, GPX5, SPRY4, FCN2, HLA-F-AS1,
PCLO, RNF43, PPEF1, PPFIBP1, CA10, TRIM10, TAT, TRPA1, ZMYM2, MED13, H2AZ1, MYRIP, XYLT1, RNPS1, SLCO1B3, SLC16A2, PYHIN1, REN, FEN1, BDNF, CFAP68, PTHLH, ADGRF5, DCC, RPA4,
AGO3, IFNA14, ZNF263, PRKG1, ALDH8A1, NARS1, USP22, HCN4, FAM13B, SDC3, HSPA9, NUP58, GREM1, LRRTM4, WASL, RYR3, NOVA1, OPN1SW, MORC3, GDF3, ARL15, CYP2U1, FRMPD4, EFHD2, C1QTNF1,
LAMC3, FGF2, PLK2, DENND4A, MAK16, GSTA3, CROCCP3, REST, PSG3, ZNF146, GPR17, NRAP, SPP2, BRD4, KRTAP4-7, ASB8, PROX1, KIF13A, ANGPTL3, PCDH12, FZD10, IL1A, MPL, SPAST, TCP10L,
NPTX1, DALRD3, TYMS, GSTT1, CETP, MARS1, RNF10, FOXM1, CRABP2, DIAPH3, IER5, TBX3, CSRNP2, AVL9, SPECC1L, PIP, SPTLC3, SEMA3E, SOS2, KCNH6, CHAC1, TMX2
